AD-11-RL84_0.1uM
Homo sapiens, Harmonizome dataset NIBR DRUG-seq U2OS MoA Box Gene Expression Profiles

Dose=0.1uM, 4-({2-[(4-bromophenyl)(methyl)amino]-1H-1,3-benzodiazol-5-yl}oxy)-N-methylpyridine-2-carboxamide, Raf kinase B Inhibitors;Raf kinase C Inhibitors targeting BRAF, RAF1 (Novartis, 10217017)

Link: https://pubchem.ncbi.nlm.nih.gov/compound/10217017
Set type: drug perturbation
Association: gene-drug perturbation associations by differential expression of gene following drug perturbation
Measurement: gene expression by RNA-seq

Increased expression (19):
EIF4EBP1 UPP1 MT2A DDIT4 HMGA1 SLC1A5 CHAC1 MTHFD2 ATF4 PHGDH OLAH PCK2 RPL22L1 SLC3A2 TRIB3 NUPR1 SERP1 EIF1 CEBPB

Decreased expression (19):
- KRT17 (keratin 17)
- CRYAB (crystallin alpha B)
- PDLIM1 (PDZ and LIM domain 1)
- HSPB1 (heat shock protein family B (small) member 1)
- RAB7B (RAB7B, member RAS oncogene family)
- MAGED1 (MAGE family member D1)
- PDXK (pyridoxal kinase)
- FXYD6-FXYD2 (FXYD6-FXYD2 readthrough)
- KRT75 (keratin 75)
- TPM1 (tropomyosin 1)
- COL1A1 (collagen type I alpha 1 chain)
- LOXL4 (lysyl oxidase like 4)
- PMEPA1 (prostate transmembrane protein, androgen induced 1)
- CXCL14 (C-X-C motif chemokine ligand 14)
- HHATL (hedgehog acyltransferase like)
- KIF3C (kinesin family member 3C)
- WNT11 (Wnt family member 11)
- CLIC3 (CLIC family member 3)
- GSN (gelsolin)
